Gene set: MCF7 VANDETANIB 10NM 24H
Species: Homo sapiens
Database: Enrichr library Sciplex Drug Perturbation Signatures 2025
Set type: genes differentially expressed after treatment with a drug or compound
Resource: https://jaspar.elixir.no/

Up-regulated or higher (499):
KIAA0319L, SLC9A8, PNPT1, HERC2, KIF1B, EEF2, CAPN9, SYTL2, CREBBP, RYK, ARFGEF1, NSMCE2, ATXN7L1, MYO16, RAP1A, AGR3, DENND4A, YIPF4, ACBD6, SYNE4, GPRC5A, ARSG, XPR1, GPAA1, ACAP2,
TRIM44, MAP2K5, GALNT6, EEF1D, RPLP1, TBCK, PTPRG, RAB7A, NAA25, SCD, DNMBP, BSG, PHTF2, MPP2, PTBP2, CANX, SULF2, HS3ST3A1, URGCP, TET2, ERBB4, LARS2, ANK3, RPN1, PLXND1,
NSD1, ST14, FBXL17, SUMF1, CYB561D1, RGS6, MTA3, CST3, CAPRIN1, PPP3CA, SERBP1, EPG5, EEF1A2, FRMD5, GAA, ADAR, CAPN1, PKP4, R3HDM1, CALR, LY6E, PRDX5, IGFBP4, LDLRAD3, ESRRA,
APOD, HIVEP3, CUX1, CDK12, STC2, MLLT10, MAN2A1, YES1, CCSER1, TELO2, POLG2, RSRC2, RAB14, DCUN1D1, RPS17, LNX2, WNK1, MACROD2, KIF21A, ABAT, NFATC3, XBP1, OGFR, WDHD1, GRIK5,
ARHGEF3, PREX1, CALCR, ZHX2, NBEA, SRGAP1, CORO2A, JMJD1C, SHLD2, SLC24A3, HEATR5B, ITPRID2, NRG3, KAT6A, BPTF, PRPF8, RPL34, SREK1, SNX29, FTH1, RPS3A, ZFHX3, EML1, N4BP3, HECTD1,
LPCAT1, CAPN7, PLXDC2, PCYOX1, NFIB, SAMTOR, PKM, RBFOX2, COX5B, SRSF4, PKN1, PACS1, DDRGK1, CHD4, SPTLC2, NUDCD3, LARP1, SPINT1, SGPP1, ACTR1A, SCAMP2, MYDGF, SLC12A2, MALRD1, DNAJC7,
PLOD2, ISG20L2, POFUT4, CGGBP1, ZHX3, STARD13, TBX2, ESR1, DCAKD, SFSWAP, SGMS1, INTS2, TANC2, DPP8, MAST2, STC1, IARS1, ITPR2, XXYLT1, PRDX4, SSR4, RPS16, PIK3C3, KTN1, SARS2,
RPN2, SLC38A10, MAML3, QRICH1, PMEPA1, MECOM, STT3B, STAT1, DHCR24, RMND1, RPS18, CAV1, SCUBE2, TAPBP, SLC38A1, UXS1, LRPPRC, SLC38A2, PLD3, SLC15A4, COL21A1, ECE1, MGP, AK1, ZNRF1,
KDELR1, BST2, LRP5, KLHL36, ANXA2, LARGE1, NR3C1, PPM1L, EIF2AK3, TMEM64, FHIP1A, ABLIM1, GNGT1, RBM4, GSK3B, IMMP2L, PREPL, NCAM2, ZMYM4, PIGU, SYDE2, BMP5, RPS8, LTBP1, KIF1A,
ARHGAP10, INPP4B, PTEN, EPS15, PRKCE, PEDS1, GPC6, SLC39A6, PTK2, TM7SF3, ST8SIA4, MINDY1, ERP29, GOLGA3, DYRK1A, DAAM1, PTBP3, EDA, ALCAM, PHYKPL, THRB, DCDC2, PRR14L, DHCR7, UBE3A,
PDZRN3, DDHD1, TCFL5, WDR59, R3HDM2, MSI2, GREB1L, RESF1, MED13, SERPINA2, CCT4, CERS2, CYRIB, LGALS12, LGALS3BP, SPIDR, HIF1A, GUSB, COX7A2, USP34, PPIB, PRKCA, COL12A1, RIN2, ANAPC5,
SPG21, SLC39A9, TMBIM6, SORT1, NRCAM, MAN1A1, ESYT2, ZCCHC14, GANAB, LRFN5, PTPRA, ARHGAP24, SFTPA2, NOL9, ARRB1, SEMA3C, PARD6B, BACE1, EIF4G3, GAN, COMMD10, BCL2, PTPRF, EXOC4, P4HB,
SNX10, PDIA3, AKAP9, SLC16A6, BCAS3, PLK2, TCF7L2, DNAJC1, COG7, ZNF804B, TMEM117, ABCA2, MBOAT7, RPS2, CLDN3, LARP7, RAD51B, ATRX, OTUD7B, ARHGAP1, TNRC6A, ENPEP, CUL2, EMP2, DLG1,
LYPD6B, SERINC5, HACD3, GMPS, COG8, IGF1R, SPATS2L, SLC11A2, LONRF2, CEMIP2, SIL1, TANC1, TMTC2, HELZ, SPTSSB, FOXN3, LRP12, FBXL18, TOM1L2, LEPROT, COX19, RPL37, METTL9, PAFAH1B1, LUC7L,
ZMYM2, APP, TET3, RPL38, RAB3IP, DGKH, DLC1, ARMC9, CLIP1, P3H4, SQLE, CHMP1A, BCAM, CA12, PIP5K1A, TPD52L1, LRRFIP2, TMEM131, UBE2R2, OS9, RSU1, TSC22D2, CBX4, NKTR, FTL,
ADIPOR2, RPL29, SNX13, SGCG, ARID2, ARFGEF3, RALA, TOGARAM1, GREB1, PDE8A, PANK2, NDRG3, CTSB, ST7L, IGFBP5, TMEM131L, MYOF, TBC1D5, SLC25A21, FLNB, DSCAM, SFXN2, CCDC12, WDFY3, MYO5B,
PRRC2C, EIF2AK2, NFE2L1, PDIA6, GAB2, NCKAP5, RHPN2, MYH14, LRRC58, DNAJC13, HACL2, ARID1A, CTSD, REV3L, GSTM3, MPHOSPH9, NRIP1, ZFAND3, RILPL1, HTR1E, PARP14, RALGAPA2, RPL21, RPL37A, NGLY1,
DST, DOCK1, GULP1, FGF12, SEC62, NBEAL1, OSBPL9, LAMP1, SCARB2, SMIM14, GATA3, ADAM32, PMP22, TMEM44, UQCRFS1, CADM1, FNBP4, IGSF1, SSRP1, MIB1, QPRT, MED13L, LURAP1L, RPS21, ADCY9,
RPS5, SMG6, GAPVD1, RPL9, DDX46, TEX264, THSD4, CPA6, MDK, RPS29, SETD5, VCP, POLA1, RPLP0, CNKSR3, MICAL3, ADCY1, BAZ2A, RPL6, ZNF592, ORAI2, FRMD8, OGDH, ATP6V1G1, CENATAC,
KLHL5, DNAJC2, UBE2H, CERS6, MBTPS1, ITCH, TMEM150C, TECPR2, SLTM, ACACA, TMEM205, PRKCI, RFX1, TNFRSF1A, FBP1, BAG3, PSMD1, MYO9A, SLC27A3, PARD3B, HSCB, ANKRD17, ATAD2B, ZBTB7A

Down-regulated or lower (499):
NCAPG2, HNRNPA1, LRP1B, CEP350, GFRA1, STX8, DSTN, SIKE1, ERBIN, XPO1, PUM2, RAB11FIP3, SERINC3, RNGTT, TMEM209, FANCM, RCOR1, ANKFY1, CTBP2, DNAJC11, CTNND2, PSMC3, DOCK9, CSNK2A2, RPS14,
TAC4, CASK, CHEK2, DCAF6, DNAJC5, SERF2, MECP2, NT5C2, IVD, APOLD1, BDP1, CARMIL1, MPRIP, CDK19, TRPM7, ANKRD11, MAPKAPK2, VRK1, TOR1AIP2, TRPS1, SLC25A17, SRP54, ETF1, TLK1, NECAB1,
HP1BP3, ENOSF1, MAP3K5, LCORL, CDC42BPB, THOC7, BRWD1, GAS2L3, STXBP5, TRIM28, RPL8, SMURF2, PPP1CA, ADAM15, UBE2D3, CFDP1, TPM3, ANLN, FAF1, PPP1R12A, LDLR, KRT80, DLGAP3, EHMT1, BCAS2,
CDC42SE2, RAD23B, TUBB4B, DHTKD1, CRYBG1, RAB22A, RFWD3, ATP5F1B, KCNK6, RPS12, SMAD3, PSMC4, DCAF7, TFF1, MYO5C, DSPP, SYNE2, BMPR2, NCOA3, SMYD3, KMT2A, EXT1, MYCBP2, HECTD4, ENO1,
BAZ1B, TPM4, TRA2A, E2F3, GRB2, RABEPK, CASP8AP2, UACA, CEP55, PDS5A, RBM14-RBM4, HSPH1, ARHGAP11B, SH3BGRL, GPSM2, MAP4K4, PPIG, GNB1, ZMYND11, H2AZ1, LAPTM4A, RAD21, VTA1, UHRF2, NFX1,
AFF1, CKAP5, UBL3, JARID2, OGA, SOX4, RBM15, AGAP1, GIPC1, GON4L, PNISR, NOL11, MIDEAS, WASHC5, PPM1D, COPE, HELLS, RPL35A, CALU, KIF4A, ODF2, RNF150, RPS19, TMSB4X, AP2M1,
NDUFB2, PAN3, NUP98, PPP2R5C, UBAC1, FAM234A, HSBP1, TPI1, PLEKHH1, TAF3, KMT2C, DAPK3, ACTR2, LMNA, UBE2K, ERRFI1, CDK13, PAPOLA, LMNB1, DPM1, ACTR3, TATDN1, ATXN1, PUM3, SETX,
TAF1B, SIDT1, KAT6B, SLC43A2, GLYR1, MACROD1, SF3B3, STRBP, HMBOX1, ZSWIM6, LMBR1, RGS3, MACROH2A1, HIPK2, BCAS4, MOB1A, RPS3, STAG2, TBK1, BMP7, ZNF346, ATXN7, RAB1A, CDC42BPA, OSBPL10,
IBTK, TMEM245, RRP12, AURKA, VCL, ATP5F1C, ASPM, PRRC2B, GABPB2, PRC1, CHST15, GNAQ, INO80D, RPS10, RORA, KRT19, ERBB2, ZDHHC20, ATP2A3, POTEF, MARCHF6, ATAD2, CACNG4, BIRC6, EXOC1,
HNRNPA2B1, RPS4X, H3-3B, SLC44A2, SLC20A2, EIF2S1, NHP2, RUNX1, GPATCH8, CCT3, CSRP1, CEP15, APPBP2, MTDH, SRGAP2, TMCC1, MAP7, ZBTB35, MBTD1, CENPF, NUDC, MYO5A, EIF4G2, VMP1, PRKAR1A,
LLGL2, CLTC, CSNK1A1, NUCKS1, PTMS, MKI67, RGS12, RPL30, MYADM, AP2B1, IDE, CENPE, ATXN2, HEATR6, CALM1, SND1, KYNU, SENP6, ESYT1, DDI2, SDK1, TUBGCP2, GDI2, AURKAIP1, TTC19,
NR2F2, BRIP1, UBAP2L, GNAS, ACTG1, RBM6, POGZ, SF3A2, TOPBP1, ZZEF1, DCLRE1C, NUDT5, PSMC5, ARID1B, LOC112694756, PTPN1, VPS13B, RTN4RL1, CCT6A, BAZ2B, ADAT1, CAB39, GPD1L, MARK4, HNRNPUL1,
SLC25A29, YWHAZ, MRTFA, ATP2B1, CDK6, PSMD6, CARM1, PSMD5, TRA2B, SUFU, TLE1, ASCC1, DDX56, KDM2A, GSE1, RARS1, PDCD4, TIAM1, VWA8, TUBD1, FRYL, ADAM10, THADA, ADNP, MAPT,
ITGB4, ZNF785, SOS2, ZNF425, PPP4R3A, HDAC8, RPS6KA5, PBX3, NR6A1, AKAP13, EPB41L5, PITPNC1, DDX6, XPO6, RPL27A, EEA1, SERPINA3, AGR2, CMTM4, TRAPPC9, UGGT1, YY1, SMC4, TRIM33, TBC1D14,
LARP4B, MAPK1IP1L, DNM1L, WDR25, TAF15, PPM1E, SKA2, PTMA, RXRA, PRICKLE2, PPDPF, CAPN8, PRPF40B, ITGB6, ANKLE2, USP3, URB1, ABCC5, UBE2D2, PAWR, MLXIP, PCGF3, B4GALT1, ARL15, ASCC3,
FLNA, TASOR2, ATP6AP1, FBXO42, GAPDH, ITGA2, ABCC3, RPL28, HSP90AB1, CNOT4, TPX2, WDPCP, NDFIP1, VTI1A, BCR, PRPF3, APEX1, NFAT5, KIF20B, GPATCH2L, MYO6, PACSIN2, MROH1, CREB1, VPS13A,
NPAS3, ZNF638, PNKD, AMMECR1, CHD8, RPL7L1, TPR, HNRNPAB, FGF13, ZFR, EIF3I, KLHDC4, IFI6, RABGAP1, NSRP1, CCNI, TRAPPC8, NUP153, PTRH2, GNAI3, PHACTR4, TUBA1B, RBMS1, KIF14, FBXO11,
TNK2, COA1, TMEM178B, SASH1, NEMF, APRT, UBTF, LGR4, SET, ECHS1, UBR5, PRKDC, PRR11, WDR1, XIAP, SLMAP, SPIRE1, RIPK1, UBL4A, FARSB, PRPF40A, KRT8, TRIP11, ATP9A, CMIP,
PFDN4, PSMF1, CENPB, ENOX2, EPN2, CLASP2, JUP, DBNDD1, SNX6, EPB41L2, MED12L, FOXK1, CHD6, TMED10, EWSR1, TAF13, INVS, YWHAQ, DSTYK, KPNA2, ZCCHC7, VEZT, LDHA, TXNDC12, RTN4,
USP37, AZIN1, UBE3C, PFKL, IQCK, RPL11, GPATCH2, ITSN2, ZNF260, DNAJB6, TOP2A, DENND4C, PTPRJ, MYH9, STIP1, MZT2B, INTS8, NCAPD2, NEDD9, CCDC170, ENAH, CD63, CCND1, RNF103-CHMP3
